Organism: Homo sapiens
Source: ChEA3 benchmark signatures
Content: genes that change after knockdown of a transcription factor in a lymphoblastoid line

Genes (600):
MYH9, CYCSP52, HACD3, RBMX, MAML1, EAF2, ATP8A1, ARSA, VPS72, ACSS2, SND1, DCAF15, KDM4A-AS1, MED30, FAM120B, RAB38, BCS1L, LSM6, TBC1D10B, DICER1-AS1, SLC17A9, KBTBD8, DHRS13, CD48, AKAP19,
LOC644936, SLC45A3, MIDEAS, TLN1, RPL15, ZNF526, KIAA0930, TSPAN4, SZRD1, SIL1, SLAMF7, NUP42, HNRNPF, PEF1, UFD1, RASSF4, PPM1B, CTH, CBS, CD68, CDH16, NFKBIZ, GCN1, RHOBTB3, ACOT4,
BBLN, BCL2L1, TSNAX, MRRF, TWSG1, KCTD13, STXBP2, CDK10, ZNF681, RPL9, ZNF74, NIPSNAP2, WIPI1, EMC9, BKGD, ZNF266, H4C5, FAM193B, NDST1, FAM76B, YEATS4, PARP9, HNRNPD, CAPZA2, RSPRY1,
VPS16, MPV17, RPL29, ZNF324, ZBTB32, NHLRC3, INO80B, TSPAN5, COQ2, ADAM15, RPL13P5, CABLES2, DPH2, HLA-J, NSMCE3, SNORD30, POGLUT3, NNT, ADAT3, TENT2, LHX2, ELMOD2, DGAT2, THOP1, TYMS,
ADORA1, FAM120C, ZC3H4, ALG8, RALY, TMEM273, TNFSF10, LTBR, SCAND1, DOCK8, SARNP, PIGP, TNF, FNBP1, ARLN, LBH, EOLA1, CREBBP, KIF23, JUNB, RIMOC1, ITPK1, RPLP0, FGR, PLP1,
PPIL1, ZNF841, TRAFD1, SORBS2, CDK5RAP3, PKMYT1, YRDC, PITPNB, LSM3, ZBTB24, CCNE1, BIN1, SAMD9, RUSF1, MAPDA, KIF2C, SLC25A46, ALAS1, SSRP1, HGS, SPCS1, CDIPT, VMA22, TMEM141, COPG1,
HOXB2, DNASE2, SH3RF1, TARS2, C1orf52, ZDBF2, SPECC1, ADD1, EML3, SEH1L, SOX9, VPS25, VPS28, APBA3, SUMO2, DENR, RPS10P7, SLC12A6, ATP5F1A, CBX3, LYSMD2, ESAM, IQCB1, BANF1, HELZ,
NUSAP1, RALGDS, DTWD2, RIMS2, MCHR2, SNX11, ALDH18A1, SLFN5, DOCK10, RNFT2, RAD1, ZSWIM4, POLR1F, ZG16B, PUM2, SLU7, ZNF414, TGM2, SLC38A1, INTS2, UBXN2B, UBE4A, CXCR3, PPP2R2A, METTL5,
BNIP2, BTAF1, ZCRB1, PPFIA1, DESI2, RPL21, CHMP4B, RILPL2, PYM1, SLC35F3, AIF1, NDRG1, SLC10A7, TMEM208, PMAIP1, CYBRD1, TFB2M, RAPGEFL1, DNTTIP1, LINC00957, SLC25A39, ZNF319, INPP5D, TIPARP, MRPL18,
PPP2R5A, KNTC1, FAIM, TRABD, SEC24C, GRB2, SF3A1, TYW1, HSPA4, C1orf115, ETFRF1, SGCE, FBXW2, HIC2, AIRE, GOLGA8B, GMDS, RBCK1, PTPRC, SSTR2, DERL3, USP10, TLE6, TUBA4A, ACSL3,
RGS14, MLST8, TNFRSF13C, MGAT3, FHOD1, TMEM101, FBXL5, GMCL1, PPOX, IDH3B, ZNF3, PON2, RAB21, CSNK2A1, BACH1, ATPAF2, ZNF653, ITPKA, FAM135A, ATP2C1, EXOSC6, RPL10, TMUB2, SMG1, SNAPIN,
INO80, PARP6, CYTIP, MARCHF6, ZNF860, ABITRAM, IL15, TTK, WEE2-AS1, DGKQ, COX10, AHCYL1, TRIAP1, LSM11, SPRR1A, PAICS, SPECC1L, LGALS1, PTPN4, TATDN3, PAN3, DUSP14, WDR4, CDCA8, GTF3C2,
SF3B2, MPC1, INPP4B, CMTR2, MBOAT7, SNX8, PIWIL4, ATOX1, ELP5, LRWD1, HAGHL, ZNF581, NFAT5, CNOT8, ARF4, PNRC2, DHX15, RTL8C, MAPKAPK5-AS1, OSBPL9, ZNF786, LINC01205, GFOD3P, ZNF654, FAN1,
FOXRED2, SLC4A5, IFNG, ATP6V1G1, NUDT22, RBM14, CNOT4, HCFC1R1, CSTF2, KRT10-AS1, NCOR2, COP1, SLC25A3, LIAT1, ZFAND3, NMNAT1, RO60, MSI2, VCPKMT, FBH1, NEDD1, LIPT1, VCP, SMG6, CLIC6,
RNPEP, CFAP20, EIF4B, TRANK1, MICU2, B4GALT2, HNRNPAB, DDX50, GSDMD, RPL18A, EEF1A2, RMDN3, MADD, CHAMP1, ALKBH6, ZZEF1, SLC5A3, IQCK, RPS17, TBL2, WDR83, SH3PXD2A, DCTN2, STX8, C5orf15,
UBE2Q1, AKR7A2, PDGFA, EID1, LTAP1, NFATC2IP, JADE2, TRPV2, LITATS1, GCLM, ZNF446, MNX1, RBBP9, GSDME, ETFA, MCRIP2, PRP4K, PRXL2A, FBXO21, CTDSPL2, CIDEB, POLR2J, CHCHD4, TULP4, WIPF1,
MAU2, PLTP, KIAA1671, LIMA1, VWA5A, ZCCHC8, TCF4, CLEC16A, WRNIP1, LIAS, TOP3A, TRIM69, ANGEL2, RBPJ, HNRNPDL, IRX1, NHLRC2, CDYL, NUP50, BEX5, VIRMA, MFHAS1, PMPCA, OIP5, NVL,
ZFP91, CAPN1, CAPN12, EEFSEC, TMEM192, SAR1B, SERINC1, TOX4, PLA2G4A, FAM133B, ANO9, SEC31A, LHFPL2, PTPRE, NEURL3, SUGP2, DPY30, FCRL2, ANKS1A, ECHS1, ARF3, CLUH, GAL3ST4, MCL1, FLOT1,
MRPL4, ARHGAP44, RHBDD1, ORMDL3, CNDP2, RPIA, FLT3LG, SF1, GSTO2, AGAP6, TBC1D4, SPATS2, RRAGD, PPP2CA, KLHDC2, SLC9D1, CLK4, WDR70, RAB40C, SLC50A1, MARK3, SLC5A10, CMKLR1, BET1L, DCP1A,
SRA1, CBFB, SGTA, SRCAP, DOP1B, PAPSS2, ZNF644, FANCI, SPACA9, SPHK2, PSD4, MBNL2, NUFIP2, WDR75, SLC39A10, COMMD7, CEP295, ZNF385C, SAC3D1, LTA, NKAPD1, DHX34, PDCD7, DNAJA4, FHL2,
ATP2A3, TECPR1, CLINT1, DHPS, EXOC6, CLK1, CCDC28A, SLC35A1, RHBDF2, DCAF7, PPP3CC, NAIF1, SIX5, ANXA5, HINFP, PMM1, CYB561D1, CRTC2, H2AC8, SLCO5A1, TIGD5, SUN1, CDC23, PIK3CD, TSHZ1,
GCC1, BTN3A3, MARF1, CSNK2A3, SLC75A1, TRMT1L, ZNF845, TRIM21, PIP4K2A, BTN3A2, SYNJ1, CCNF, GRM8, TMEM164, BMP2, DCLRE1C, PDIA3P1, SNHG15, CITED2, CLCN6, TMEM184B, TCF25, GPC6, UBTF, ATP5F1B,
EEF1AKMT1, PCDHB9, ISCA2, RAF1, IFFO1, FAM219B, TJP2, SIKE1, TMEM156, RPS6, CLDN15, WASHC5, TMEM185B, BTN3A1, H2BC21, PABIR2, MGMT, ZYX, NFXL1, ETS1, BRD7, LRRC26, TACC1, MYH10, FCSK,
ZBED5, ATP2B4, SP2, FCGR2B, PEG10, HOOK2, RPA3, NEDD8, ATP6V0E2, XRCC6, NCK1, GSDMB, VCL, CD37, HNRNPUL2, DENND5A, HSD17B10, MAGED2, REX1BD, TRIP4, ATP5PD, MRPL58, RUNX3, RMDN1, DPP7

Experiment: LCORL
